# Bergenin_A-172

Organism: Homo sapiens
Source: Harmonizome dataset Tahoe Therapeutics Tahoe 100M Perturbation Atlas
Set type: drug perturbation
Association: gene-drug perturbation associations by differential expression of gene following drug perturbation
Measurement: gene expression by RNA-seq

Bergenin perturbation in A-172 cell line (Tahoe Therapeutics)

Increased expression (100):
- PODXL (podocalyxin like)
- VIM (vimentin)
- PLAT (plasminogen activator, tissue type)
- SERPINE1 (serpin family E member 1)
- FLNB (filamin B)
- CSTB (cystatin B)
- THBS2 (thrombospondin 2)
- AKAP12 (A-kinase anchoring protein 12)
- FSTL1 (follistatin like 1)
- EFNA5 (ephrin A5)
- ITGA3 (integrin subunit alpha 3)
- ITGA2 (integrin subunit alpha 2)
- SIPA1L3 (signal induced proliferation associated 1 like 3)
- AHNAK2 (AHNAK nucleoprotein 2)
- PITPNC1 (phosphatidylinositol transfer protein cytoplasmic 1)
- SEPTIN9 (septin 9)
- HSP90B1 (heat shock protein 90 beta family member 1)
- ACER3 (alkaline ceramidase 3)
- ADAMTS6 (ADAM metallopeptidase with thrombospondin type 1 motif 6)
- DOCK5 (dedicator of cytokinesis 5)
- TM4SF1 (transmembrane 4 L six family member 1)
- CDH13 (cadherin 13)
- CAVIN1 (caveolae associated protein 1)
- PPFIBP1 (PPFIB scaffold protein 1)
- RIPK1 (receptor interacting serine/threonine kinase 1)
- MT2A (metallothionein 2A)
- ERRFI1 (ERBB receptor feedback inhibitor 1)
- RABGAP1L (RAB GTPase activating protein 1 like)
- LOC102724023 (glutamine amidotransferase class 1 domain containing 3B)
- COL3A1 (collagen type III alpha 1 chain)
- SYTL3 (synaptotagmin like 3)
- CD44 (CD44 molecule (IN blood group))
- DGKG (diacylglycerol kinase gamma)
- ELL2 (elongation factor for RNA polymerase II 2)
- HLA-A (major histocompatibility complex, class I, A)
- DUSP6 (dual specificity phosphatase 6)
- BACE2 (beta-secretase 2)
- SMYD3 (SET and MYND domain containing 3)
- PTMA (prothymosin alpha)
- RPL37A (ribosomal protein L37a)
- RAI1 (retinoic acid induced 1)
- HLA-B (major histocompatibility complex, class I, B)
- ASPH (aspartate beta-hydroxylase)
- HIVEP3 (HIVEP zinc finger 3)
- PTPN14 (protein tyrosine phosphatase non-receptor type 14)
- ASAP2 (ArfGAP with SH3 domain, ankyrin repeat and PH domain 2)
- BCL2L1 (BCL2 like 1)
- ANTXR2 (ANTXR cell adhesion molecule 2)
- SMAD3 (SMAD family member 3)
- PBX3 (PBX homeobox 3)
- UACA (uveal autoantigen with coiled-coil domains and ankyrin repeats)
- PLOD2 (procollagen-lysine,2-oxoglutarate 5-dioxygenase 2)
- ARL6IP1 (ARL6 interacting reticulophagy regulator 1)
- ID1 (inhibitor of DNA binding 1)
- DCBLD2 (discoidin, CUB and LCCL domain containing 2)
- SYNJ2 (synaptojanin 2)
- PDXK (pyridoxal kinase)
- E2F7 (E2F transcription factor 7)
- RPS2 (ribosomal protein S2)
- DNMBP (dynamin binding protein)
- TPT1 (tumor protein, translationally-controlled 1)
- RACK1 (receptor for activated C kinase 1)
- NT5E (5'-nucleotidase ecto)
- GADD45A (growth arrest and DNA damage inducible alpha)
- TPM3 (tropomyosin 3)
- OR51B5 (olfactory receptor family 51 subfamily B member 5)
- HS3ST3A1 (heparan sulfate-glucosamine 3-sulfotransferase 3A1)
- ACTG1 (actin gamma 1)
- SPDL1 (spindle apparatus coiled-coil protein 1)
- DCLK2 (doublecortin like kinase 2)
- GCC2 (GRIP and coiled-coil domain containing 2)
- CD59 (CD59 molecule (CD59 blood group))
- LMNA (lamin A/C)
- TM4SF19 (transmembrane 4 L six family member 19)
- MYO9A (myosin IXA)
- RPS3 (ribosomal protein S3)
- HDAC9 (histone deacetylase 9)
- RPL12 (ribosomal protein L12)
- LRBA (LPS responsive beige-like anchor protein)
- ZMYND8 (zinc finger MYND-type containing 8)
- KRT81 (keratin 81)
- F3 (coagulation factor III, tissue factor)
- MCFD2 (multiple coagulation factor deficiency 2, ER cargo receptor complex subunit)
- ARPC2 (actin related protein 2/3 complex subunit 2)
- RPS27A (ribosomal protein S27a)
- P4HB (prolyl 4-hydroxylase subunit beta)
- CEP112 (centrosomal protein 112)
- PTPN12 (protein tyrosine phosphatase non-receptor type 12)
- ANKRD36 (ankyrin repeat domain 36)
- RPS8 (ribosomal protein S8)
- PFKP (phosphofructokinase, platelet)
- NAV1 (neuron navigator 1)
- CACNA2D3 (calcium voltage-gated channel auxiliary subunit alpha2delta 3)
- EIF1 (eukaryotic translation initiation factor 1)
- RIN2 (Ras and Rab interactor 2)
- MYL12A (myosin light chain 12A)
- KIF18B (kinesin family member 18B)
- TBC1D2 (TBC1 domain family member 2)
- RPL26 (ribosomal protein L26)
- PLIN3 (perilipin 3)

Decreased expression (100):
- IGFBP3 (insulin like growth factor binding protein 3)
- FBN1 (fibrillin 1)
- FNDC3B (fibronectin type III domain containing 3B)
- COL8A1 (collagen type VIII alpha 1 chain)
- TMSB10 (thymosin beta 10)
- POTEF (POTE ankyrin domain family member F)
- IFIT2 (interferon induced protein with tetratricopeptide repeats 2)
- GAPDH (glyceraldehyde-3-phosphate dehydrogenase)
- AUTS2 (activator of transcription and developmental regulator AUTS2)
- SOD2 (superoxide dismutase 2)
- UBC (ubiquitin C)
- KCNMA1 (potassium calcium-activated channel subfamily M alpha 1)
- LOX (lysyl oxidase)
- ZC3HAV1 (zinc finger CCCH-type containing, antiviral 1)
- IFIT3 (interferon induced protein with tetratricopeptide repeats 3)
- ZFP36L1 (ZFP36 like 1 zinc finger CCCH-type)
- HSPA5 (heat shock protein family A (Hsp70) member 5)
- RSAD2 (radical S-adenosyl methionine domain containing 2)
- DST (dystonin)
- PKM (pyruvate kinase M1/2)
- SEMA5A (semaphorin 5A)
- SDK1 (sidekick cell adhesion molecule 1)
- MARCKS (myristoylated alanine rich protein kinase C substrate)
- LDHA (lactate dehydrogenase A)
- MAP4K4 (mitogen-activated protein kinase kinase kinase kinase 4)
- GPC6 (glypican 6)
- LOXL2 (lysyl oxidase like 2)
- MSI2 (musashi RNA binding protein 2)
- COPA (coat protein complex I subunit alpha)
- COL1A2 (collagen type I alpha 2 chain)
- ADAM9 (ADAM metallopeptidase domain 9)
- COL5A2 (collagen type V alpha 2 chain)
- TRIO (trio Rho guanine nucleotide exchange factor)
- IQGAP1 (IQ motif containing GTPase activating protein 1)
- MAP4 (microtubule associated protein 4)
- ITGB1 (integrin subunit beta 1)
- SPAG9 (sperm associated antigen 9)
- RIGI (RNA sensor RIG-I)
- SPTBN1 (spectrin beta, non-erythrocytic 1)
- SAMD9 (sterile alpha motif domain containing 9)
- JAZF1 (JAZF zinc finger 1)
- SLC8A1 (solute carrier family 8 member A1)
- ZNF207 (zinc finger protein 207)
- LOC112694756 (uncharaterized LOC112694756)
- ITGA5 (integrin subunit alpha 5)
- SERPINE2 (serpin family E member 2)
- SPARC (secreted protein acidic and cysteine rich)
- FNDC3A (fibronectin type III domain containing 3A)
- TIMP2 (TIMP metallopeptidase inhibitor 2)
- HNRNPU (heterogeneous nuclear ribonucleoprotein U)
- IFIH1 (interferon induced with helicase C domain 1)
- VEGFA (vascular endothelial growth factor A)
- SCD (stearoyl-CoA desaturase)
- ABI3BP (ABI family member 3 binding protein)
- AFF4 (ALF transcription elongation factor 4)
- MAP1B (microtubule associated protein 1B)
- SLC5A3 (solute carrier family 5 member 3)
- CYLD (CYLD lysine 63 deubiquitinase)
- ABCA1 (ATP binding cassette subfamily A member 1)
- AKT3 (AKT serine/threonine kinase 3)
- ADM (adrenomedullin)
- HILPDA (hypoxia inducible lipid droplet associated)
- DPYSL3 (dihydropyrimidinase like 3)
- MYOF (myoferlin)
- BHLHE40 (basic helix-loop-helix family member e40)
- WTAP (WT1 associated protein)
- ERO1A (endoplasmic reticulum oxidoreductase 1 alpha)
- ACTN4 (actinin alpha 4)
- HIVEP2 (HIVEP zinc finger 2)
- CDH2 (cadherin 2)
- RICTOR (RPTOR independent companion of MTOR complex 2)
- TSC22D2 (TSC22 domain family member 2)
- TAPBP (TAP binding protein)
- HELZ (helicase with zinc finger)
- P4HA2 (prolyl 4-hydroxylase subunit alpha 2)
- NT5C2 (5'-nucleotidase, cytosolic II)
- TAX1BP1 (Tax1 binding protein 1)
- TAGLN2 (transgelin 2)
- WARS1 (tryptophanyl-tRNA synthetase 1)
- PICALM (phosphatidylinositol binding clathrin assembly protein)
- USP9X (ubiquitin specific peptidase 9 X-linked)
- KDM6A (lysine demethylase 6A)
- KCTD9 (potassium channel tetramerization domain containing 9)
- RPS6KC1 (ribosomal protein S6 kinase C1)
- BBX (BBX high mobility group box domain containing)
- ARL15 (ARF like GTPase 15)
- ARID4B (AT-rich interaction domain 4B)
- PHLDA1 (pleckstrin homology like domain family A member 1)
- SQSTM1 (sequestosome 1)
- SOX9 (SRY-box transcription factor 9)
- ADAM17 (ADAM metallopeptidase domain 17)
- OPTN (optineurin)
- MEIS2 (Meis homeobox 2)
- RBMS3 (RNA binding motif single stranded interacting protein 3)
- COL5A1 (collagen type V alpha 1 chain)
- MED13L (mediator complex subunit 13L)
- DDX60 (DExD/H-box helicase 60)
- UBE2H (ubiquitin conjugating enzyme E2 H)
- LCOR (ligand dependent nuclear receptor corepressor)
- IARS1 (isoleucyl-tRNA synthetase 1)
